# ACSBG2

Organism: Homo sapiens
Source: CM4AI KOLF21J CRISPRi Gene Perturbation Atlas, Harmonizome

Up-regulated genes (216):
SMPD3 TRIM7 LRRC26 TRPV5 PIWIL1 UNC93A PON1 GCSAM STX11 KCNE1 ALDH3B2 GEMIN5 LOC124906892 MROH5 TMEM235 UBL7 ANKRD63 NOX3 AQP6 CDKN2B CDH19 OR6C6 C10orf90 TECTB ANKRD13D
OR6F1 APOBEC3A LRRC56 DHX36 ACAA2 LDHC ALDH3A1 LRRIQ4 ACTL10 RAX TRIM15 CCDC170 PRSS54 TBX10 OR2A1 CDH10 CTPS1 FSCN2 GPD1 DPH6 SERPINA11 PKDREJ SIRPB1 CYP3A43 FBLN7
EXT2 GABRA4 GCGR LAD1 SERPIND1 IL36R EXOC1L TMEM176B SPINK13 PNMA8B RDH8 EIF2B5 RTN4RL1 DLL4 RLBP1 NT5C1A TUBA1B TMEM132C SCRT2 DAPK1 MMP13 PTGS1 BTC CKM FNDC1
JAML PEAR1 LUZP4 ROPN1 NAT16 UBE2K PCDHGB4 AGTR1 GPRC5D OR10A2 ASIC3 GRB10 FRMPD1 HES4 NFYA RORC FOXD1 CIITA KRT86 AKNAD1 ST18 ADTRP TEX52 CHAT BLOC1S3
SLC6A2 ALOX15B MAGEA2 TTR HAS2 ANKRA2 SOX18 TMEM184B GLIPR1L2 NOTCH2NLB CIMIP7 SIGLEC15 HES7 ICAM5 DNAJC22 CLDN6 IL1R1 TMC8 CLRN2 IFRD1 ST8SIA4 AQP9 SOX21 KLK11 GBP4
FIMP1 CTSS ALX4 KLF2 OR51L1 ANKRD20A1 KCND2 KCNH6 CYP2W1 VWA3B GYPB NDST4 GNG7 C1orf162 FOXL2NB PVRIG POPDC2 HCRTR1 SIGLEC1 HMX1 DNAH2 TBC1D10A KIF2C XYLT1 CLEC4G
MYOM2 LRTM3 SLC2A14 RFC5 SERBP1 TMEM88 WNT8B CHL1 ATOH8 TMEM270 BSND TDRD6 NR1H4 VSX1 CXorf65 ACSL6 TRIR AQP1 P2RY13 OR2A5 RALBP1 ADGRE3 DRC5 BTG4 MUC22
PON3 INSIG2 CELA3A B4GALT7 PPP4C IQCJ CYP4B1 PTPN22 KRTAP5-11 POU4F1 CD19 SPDYE21 PTGER2 RNASE9 LYL1 NPIPA3 TG CSF3R MEP1B PGAM4 SCYL3 MT3 AKR1C8 CDT1 CCDC163
GDNF TMEM40 FPR2 TEX35 LGALS12 GNG5B TTC36 FOXO4 MYH7B MTMR10 DOK2 LITAFD DRD3 CLEC18C REM1 SLC39A5
